Organism: Homo sapiens
Source: Harmonizome dataset Tahoe Therapeutics Tahoe 100M Perturbation Atlas
Set type: drug perturbation
Association: gene-drug perturbation associations by differential expression of gene following drug perturbation
Measurement: gene expression by RNA-seq

Increased expression (100):
- AKAP12 (A-kinase anchoring protein 12)
- PLOD2 (procollagen-lysine,2-oxoglutarate 5-dioxygenase 2)
- IGF2 (insulin like growth factor 2)
- SERPINE1 (serpin family E member 1)
- GAPDH (glyceraldehyde-3-phosphate dehydrogenase)
- ELL2 (elongation factor for RNA polymerase II 2)
- BACE2 (beta-secretase 2)
- NDRG1 (N-myc downstream regulated 1)
- ZBTB20 (zinc finger and BTB domain containing 20)
- RUNX1 (RUNX family transcription factor 1)
- IMMP2L (inner mitochondrial membrane peptidase subunit 2)
- IGF2BP2 (insulin like growth factor 2 mRNA binding protein 2)
- GBE1 (1,4-alpha-glucan branching enzyme 1)
- EIF1 (eukaryotic translation initiation factor 1)
- SIPA1L3 (signal induced proliferation associated 1 like 3)
- GPC6 (glypican 6)
- RPL11 (ribosomal protein L11)
- IARS1 (isoleucyl-tRNA synthetase 1)
- VIM (vimentin)
- KCNMA1 (potassium calcium-activated channel subfamily M alpha 1)
- KMT2C (lysine methyltransferase 2C)
- ZC3HAV1 (zinc finger CCCH-type containing, antiviral 1)
- JMJD1C (jumonji domain containing 1C)
- SAMD4A (sterile alpha motif domain containing 4A)
- JARID2 (jumonji and AT-rich interaction domain containing 2)
- MCL1 (MCL1 apoptosis regulator, BCL2 family member)
- CD109 (CD109 molecule)
- ERRFI1 (ERBB receptor feedback inhibitor 1)
- ITGA2 (integrin subunit alpha 2)
- FNDC3B (fibronectin type III domain containing 3B)
- RAD51B (RAD51 paralog B)
- FAT1 (FAT atypical cadherin 1)
- CSNK1A1 (casein kinase 1 alpha 1)
- HUWE1 (HECT, UBA and WWE domain containing E3 ubiquitin protein ligase 1)
- EGR1 (early growth response 1)
- P4HA1 (prolyl 4-hydroxylase subunit alpha 1)
- PTPRM (protein tyrosine phosphatase receptor type M)
- TMEM87A (transmembrane protein 87A)
- LRRFIP1 (LRR binding FLII interacting protein 1)
- MAP4K4 (mitogen-activated protein kinase kinase kinase kinase 4)
- HNRNPC (heterogeneous nuclear ribonucleoprotein C)
- EHBP1 (EH domain binding protein 1)
- EXT1 (exostosin glycosyltransferase 1)
- SND1 (staphylococcal nuclease and tudor domain containing 1)
- ASPH (aspartate beta-hydroxylase)
- FRMD4A (FERM domain containing 4A)
- ATXN1 (ataxin 1)
- LDHA (lactate dehydrogenase A)
- ATRX (ATRX chromatin remodeler)
- PITPNC1 (phosphatidylinositol transfer protein cytoplasmic 1)
- ITGA6 (integrin subunit alpha 6)
- EGFR (epidermal growth factor receptor)
- AGAP1 (ArfGAP with GTPase domain, ankyrin repeat and PH domain 1)
- KDM4C (lysine demethylase 4C)
- PTK2 (protein tyrosine kinase 2)
- NAV1 (neuron navigator 1)
- PRELID2 (PRELI domain containing 2)
- NGLY1 (N-glycanase 1)
- SQSTM1 (sequestosome 1)
- MYO1E (myosin IE)
- PDPK1 (3-phosphoinositide dependent protein kinase 1)
- HERC4 (HECT and RLD domain containing E3 ubiquitin protein ligase 4)
- PLCB1 (phospholipase C beta 1)
- KDM3A (lysine demethylase 3A)
- RPS8 (ribosomal protein S8)
- NF1 (neurofibromin 1)
- NFAT5 (nuclear factor of activated T cells 5)
- HOOK2 (hook microtubule tethering protein 2)
- CDC42BPA (CDC42 binding protein kinase alpha)
- PPFIBP1 (PPFIB scaffold protein 1)
- ASAP1 (ArfGAP with SH3 domain, ankyrin repeat and PH domain 1)
- SNX9 (sorting nexin 9)
- RPS16 (ribosomal protein S16)
- SLTM (SAFB like transcription modulator)
- MSI2 (musashi RNA binding protein 2)
- RERE (arginine-glutamic acid dipeptide repeats)
- RIGI (RNA sensor RIG-I)
- CARD16 (caspase recruitment domain family member 16)
- INHBA (inhibin subunit beta A)
- MKLN1 (muskelin 1)
- CANX (calnexin)
- ROBO2 (roundabout guidance receptor 2)
- TBC1D22A (TBC1 domain family member 22A)
- BRIP1 (BRCA1 interacting DNA helicase 1)
- ARPC1B (actin related protein 2/3 complex subunit 1B)
- NCEH1 (neutral cholesterol ester hydrolase 1)
- CDH13 (cadherin 13)
- MYO5B (myosin VB)
- CTNNA1 (catenin alpha 1)
- MAP4 (microtubule associated protein 4)
- TRIO (trio Rho guanine nucleotide exchange factor)
- FMN1 (formin 1)
- HMGA2 (high mobility group AT-hook 2)
- NAV2 (neuron navigator 2)
- FMNL2 (formin like 2)
- MED13L (mediator complex subunit 13L)
- MYCBP2 (MYC binding protein 2)
- MBNL1 (muscleblind like splicing regulator 1)
- CEMIP (cell migration inducing hyaluronidase 1)
- SPATA13 (spermatogenesis associated 13)

Decreased expression (100):
HSP90AA1, HDLBP, ZNF292, PSD3, CD55, KIF5B, EEF2, PRRC2C, UBE2D3, VCL, HSP90AB1, CALR, LOC102724023, TPT1, RICTOR, YWHAZ, RBM25, KMT2E, PDE10A, HSP90B1, PHLDB2, RTN4, ARID1B, RBPJ, MORF4L2,
GPRC5A, UBR5, PDE4D, RPS24, GOLGA4, SLC2A3, SLC38A2, SMYD3, LMNA, FTL, PPFIA1, HSPA5, ITCH, SP100, PUM2, MAML2, LMO7, ZMYND8, TXNIP, FNDC3A, ITGB1, B2M, TMSB10, IQGAP1, USP34,
STC1, RPL26, PKM, CCNI, RPLP1, ARFGEF2, TAX1BP1, DOCK4, ERO1A, EFNA5, MMAB, ARHGAP32, AFF4, SMG1, CALM2, SPAG9, ARHGEF12, RACK1, ALCAM, YWHAB, SLC38A1, PRKCA, RPL37, RALGAPA2, MED13,
TBL1XR1, RPLP2, NAMPT, TCF7L2, TBC1D8, SMURF1, RPL37A, MACF1, RBM39, ENO1, RPS19, PTPN12, SVIL, UBE2K, DCBLD2, NAP1L1, PABPC1, CAMTA1, PTMA, EIF4G2, KHDRBS1, SRRM2, MT2A, KAT6B, KRT8

Gene list: Bergenin_NCI-H596
Bergenin perturbation in NCI-H596 cell line (Tahoe Therapeutics)
